# A549 SRT2104 10UM 72H

Organism: Homo sapiens
Source: Enrichr library Sciplex Drug Perturbation Signatures 2025
Set type: genes differentially expressed after treatment with a drug or compound
Resource: https://jaspar.elixir.no/

Up-regulated or higher (500):
DENR, WDR45B, AKR1C3, TCAF1, TIMD4, N4BP2L2, ADCY9, PHF3, VPS8, NSRP1, MAP3K1, RAB3IP, KANK1, SNTB1, SCAMP5, CLU, UTRN, GNE, TMTC2, CDR2, CRK, NEBL, NR1D2, CYSTM1, ACYP2,
PPP2CB, EPC1, SNX25, EREG, ZMYND8, CAMK2N1, CAMK1D, TTLL10, FLOT1, SLC7A11, PILRA, PPARG, TRIM56, FXYD2, REV3L, KDM6A, TNFRSF10B, SMURF1, NT5C2, LDLRAD4, FGL1, FMN1, GALM, PON2, PCDHB16,
CLIP4, SLC5A11, KIFC3, LOXL2, AFF1, TMBIM6, TM2D1, FN1, CDC42BPA, IL1R1, JARID2, STEAP2, TACC1, INPP5B, TRIO, DDHD1, TCP11L2, ITFG1, NINL, TGIF1, CLIP2, NCKAP1, GPCPD1, PLEKHG2, AUTS2,
ERN1, PER2, PLCXD3, YARS1, SARAF, SLC25A21, VPS13C, CNNM2, TMEM156, LRRC36, ZFP36L1, SPINT2, VSIG10, GOLM1, CPEB4, ABR, TTC19, SETD2, LRPPRC, ARHGAP24, DNM1, RAPH1, SCD, APLP2, SRPX2,
PLXNC1, TNFSF15, SYT1, RARRES1, DRAM1, SLC5A3, FBXL20, PSEN1, SDK2, ALCAM, FRMD3, XPR1, PLA2G4A, TBC1D32, ARRB1, PTGR1, NRCAM, SMARCAL1, KEAP1, NDFIP1, ASPH, RHPN2, WWTR1, STX16, CUX1,
RABAC1, MTHFD2, UACA, PITPNA, YBX3, MKNK2, SLC7A6, TAF2, ALDH3B1, SNX29, SEC61A1, SEPTIN10, WDFY2, EXOC6, SNX1, ATF6, GPX2, NFATC2, GART, TBC1D4, OSBPL10, STAT3, UBC, RPH3AL, ST3GAL3,
EXOC6B, CYB5D2, ZFYVE9, ATRN, TGOLN2, RASEF, PRKN, PRPF3, LRRK2, TNRC6A, AARS1, CD81, YWHAZ, ITM2B, CREBRF, RORA, GRAMD1B, NEDD9, BLTP3A, EGR1, KHDC4, TSG101, IL10RB, ATP2B1, PITPNM2,
AKR1B10, CHGB, ENSA, TOMM70, ITPR2, GTF3C2, PAWR, KRR1, DNAAF9, RABGAP1, PELP1, APP, P3H4, PAPPA, SLA2, KCNK1, TPD52L1, SERPINE1, SUPT5H, HIP1, TFB2M, MBD5, ITGB5, DENND4A, PRKACB,
STAU1, PTPRK, DPYSL2, USP40, PABPC1, ATRX, CNST, FOSB, FCGBP, SLC7A5, GPD2, ULK2, WBP1L, RPRD2, ADAM23, NPLOC4, VHL, CP, NRG1, SLC4A7, CD2AP, SYTL2, PLPP1, LRSAM1, EPB41L4A,
SEC11A, RBM39, S1PR3, RICTOR, TRAM1, IDH1, PNKD, ITGA3, PLOD2, CCAR1, HMGXB3, ANK3, SLC23A1, PTPRJ, NR4A1, SLC20A1, DAPK1, LMNA, SREBF1, SLC17A5, C1RL, STK39, MRPS5, AKAP6, YWHAG,
INO80D, BCL2L1, VTA1, CACNA1D, SESTD1, ABCA1, RAB3B, JUP, BMPR2, SQSTM1, XIAP, CAPN2, MARK2, EIF4G3, YAP1, AHCYL2, EIF2S2, FYCO1, FER, ZBTB20, CNTNAP3B, CLMN, ZNF518A, RDH10, RPSA,
PLPP3, HMOX1, ZZEF1, PMEPA1, PLD3, PSME4, THRB, ZNF644, DCLK2, CNKSR3, LNX1, MUSK, GARRE1, EP400, ITGAV, PCED1B, CACNG6, ARID2, EMC3, APPBP2, RERG, AGFG1, NOSTRIN, CKAP4, ZKSCAN1,
PACS1, MYO5C, ATXN1, LURAP1L, HSD17B14, TRIB3, SMARCA1, IRS2, RALGPS2, EHBP1, EHD2, AFF4, LPP, DHRS3, CNTNAP3, NBR1, ANKRD11, MTA3, CIAO1, PAIP2, ITGA2, BBS4, PATJ, NQO1, ARHGAP5,
CDK19, PCSK5, UBASH3B, CREBBP, LAMP2, NIPSNAP2, IMMP2L, LIPH, BMERB1, TXNDC15, CNNM1, DST, WASL, ABCC4, THSD7A, IGFBP4, THOC2, RFX7, ARHGEF12, ATN1, AKR1C1, MKLN1, PGRMC2, FHIT, ERMP1,
ELK4, KTN1, RHOA, SLC38A2, GLS2, TSPAN4, ITM2C, BTG1, DHX34, BRAF, MSI2, SPATS2, SPRED2, ELMO1, DNAJB14, PACSIN2, ATP1B1, TANK, VASP, AK3, KCNT2, NLGN4Y, IL17RA, LIMA1, PEAK1,
SSH1, CCNY, CLEC16A, UBXN2A, OPHN1, CLIC4, KMT5B, IRAK2, PTTG1IP, MAML3, LSM14A, AOPEP, ABHD3, PNRC1, TIPARP, RBM23, ATOSA, MFSD6, SOCS6, CTSD, PDE8A, KIAA1958, BCAS3, STAT6, SUMO2,
EPHX1, LTBR, CAPN8, FAM107B, EGFR, AKR1B1, RNF217, UBE2E1, OSMR, TPM4, FGD6, LRMDA, RNF145, TACC2, NR2C2, IGSF11, CST3, KHDRBS1, NRP2, SMU1, GLG1, SLC2A13, PROS1, TMEM51, JOSD1,
SERPINB1, TFPI, KLHL24, SENP5, CASK, MACROD2, VMP1, IWS1, ECHDC2, HIF1A, MCM3AP, SH3KBP1, ERC2, TM4SF18, FOXJ3, DENND4C, SETDB1, SESN2, ARHGAP26, DHX32, DERA, TNPO3, EFNA5, LRP10, RAP1GAP,
KDM5B, CUEDC1, AKT3, NFE2L2, ARID4B, MDM2, FMNL2, CEMIP2, KPNA1, AFTPH, NEDD4, RNF213, CNTN1, LRRFIP2, ARHGAP18, TM4SF20, ST3GAL6, TBXAS1, GPRC5A, PRKAA1, MYO15B, DOCK4, KPNA4, PAQR5, PLSCR4,
KIAA1549, MTHFD1L, ABCC3, GNAI3, TNRC18, CCNJL, NFE2L1, HIPK2, INVS, LTAP1, STRBP, MTHFD1, ABCG1, P4HA1, NRP1, CPEB2, SEMA4B, TBC1D8, MEF2D, FBXW8, HEATR5A, MAP3K10, PTDSS2, NTN4, LHFPL2

Down-regulated or lower (500):
B4GALT4, KLHDC10, PTMA, PBX1, RPL35, STAT1, DUSP16, PLEKHA5, BLTP3B, RRM1, EIF4B, DENND5B, DHX9, SBNO1, LARP1, ZRANB3, ARF4, MAP7, GTF2IRD1, BRCA1, TRAPPC12, FAM219A, WDR43, UBB, RPS3,
NFIA, DNAJC2, MED27, BZW2, CDYL, GCLC, RAD21, MTUS1, PPP1R12B, SPATS2L, KMT2A, ZFAND3, NCOR2, DOCK5, USP34, ATP5F1B, CCDC91, KRT18, ADCY8, OLA1, UBA2, BAZ1B, PRKDC, LMAN1, VTI1A,
CMSS1, TRAK1, DOCK1, KDELR1, RPS21, WWC1, VKORC1L1, SERPINA2, PPFIA1, ARID1B, RPS11, PRRC2B, MCM4, PIBF1, WDHD1, CEP128, PDS5B, SPTBN1, MYL6, PUM2, CDC42BPB, PHGDH, CEACAM6, ARMH3, CENPE,
SNRPA, PPM1G, STK24, TUBA1B, PHACTR2, PIAS1, GMDS, FLNB, CENPF, CERS6, UBE2G1, MCU, SEPTIN9, SELENOI, SNRPB, TCF12, HNRNPC, YWHAE, UBE3C, ATP2A2, SRRM2, EML4, PHTF1, PCM1, PAPSS2,
FANCI, HSP90AA1, PHLPP1, AGR2, TASOR2, GLYR1, GABRB3, RAD23B, KPNB1, NTRK3, P4HB, USP9X, TTC28, NEDD4L, KRT8, GFPT1, LOC112694756, IQGAP2, NVL, SUPT3H, USP15, CMIP, RPS9, PRDX1, PARD3,
VIM, RAPGEF2, MICU1, GTF2H3, RSBN1L, MTCL1, TMC5, GSR, TPD52, CCDC88A, NSMCE2, ARB2A, AKAP12, WDR26, ZFHX3, NUDCD3, GDI2, ZBTB7A, HDHD3, LDHB, TEAD1, ANXA2, HMGCS1, NCAPG, ABHD12,
TOP2A, ZNF346, RPLP1, KIAA0319, PMM2, PDE10A, KIF13B, USP3, FRAS1, HIBADH, NF1, CKAP5, EXOC4, RPL28, TMOD3, PDE4D, ATP1B3, RAB27B, AHCY, ATP5MC1, NT5C3A, IL13RA1, CACNA2D1, IREB2, DYNC1H1,
POLE, KRT7, CCT7, CENPP, CAPRIN1, CSGALNACT1, MAP3K20, PPP6R3, CDKAL1, DCBLD2, SMC4, CCT4, SMG6, GTSE1, DNMBP, MRTFB, SAE1, GRB2, PCNT, MLLT3, FBL, WWOX, KIF13A, WDFY3, MPRIP,
MKI67, KIF1B, SUCLG2, GALK2, WDR62, GNPDA1, LUC7L, POTEF, GNB1, YWHAB, JMJD1C, PLOD1, SLTM, RABGAP1L, LUC7L3, SEC31A, PLD5, RPL8, RPS2, MIS18BP1, NAP1L1, MORC4, ACTG1, RDX, MGST1,
HSPD1, ASPM, SEMA3C, HELZ, FLNA, RBM6, STIL, ANXA4, PAPOLA, C5, LRIF1, LDHA, MAGI3, MRPL13, GPATCH8, RPL10A, CMTM8, SRPK2, HDLBP, LARGE1, CTDSPL2, TAF3, MRE11, POGZ, EEF1D,
ENOSF1, SRGAP1, LASP1, DIP2C, SLC20A2, EIF4G1, POLR2L, AKAP13, DCDC2, POLR1A, NRF1, FNDC3B, HUWE1, MAP4, DDX56, ANKH, KIF16B, ARHGAP21, PPP1CB, RAB10, VPS72, TPR, GRID1, SMAD3, SENP6,
MEIS2, IPO7, EIF3K, DIP2B, KIF11, GULP1, BSG, ALDH3A1, AFG3L2, RPLP2, IGBP1, LMNB2, PDIA3, TNFAIP8, EXT1, PDCD11, PSD3, MYADM, UNK, LIMCH1, PKM, TCF7L2, ARHGAP29, TRPM7, BCL7C,
ATG7, PYGB, ANAPC5, GLIS3, MINK1, PDE3A, RRP1B, MICAL3, MUC5AC, RTN3, LGR4, RPL37A, BLTP2, NCOA7, ACACA, TPM2, PDLIM5, GNAQ, TAOK3, STXBP4, IGF1R, SIL1, EIF4G2, EEF2K, ANP32B,
FTO, CYRIB, EVA1C, SP3, MARK3, PPP1R12A, UBE2O, R3HDM1, BABAM2, DDAH1, KDM3B, ZNF609, HDGF, ROBO1, RPL18, XRCC6, GOLGA4, KANSL1, SIK3, BRIP1, PDE7B, PPP3CA, SKAP2, STIM1, TUBD1,
PLEKHH2, ASTN2, ACER3, GPRIN3, CLASP2, ASAP1, GAPDH, KYNU, MED13L, VCL, CPLX2, RNF43, HM13, PDPK1, CADM1, THSD4, RPS6KB1, NDEL1, GPHN, SGMS1, TPI1, HP1BP3, EIF5B, RPS14, PPP2R2A,
DMWD, PRKCSH, AGAP1, RBM3, ULK4, PRICKLE2, MYO10, CANX, IQGAP1, NEIL3, NRDC, RPTOR, BRD4, BMP6, NOP56, COX8A, HNRNPD, NCOA3, ELOC, SH3D19, MRPL12, BAIAP2L1, SRC, NHP2, FAF1,
MPP3, GCNT2, FARP2, R3HDM2, CHMP2B, CHN1, ARHGAP11B, IP6K2, SCFD1, IGF2BP3, RAB1A, MRTFA, PDE4B, DEGS1, ATXN7L1, ENO1, GSTP1, CTBP2, AP2B1, KRT81, MGST3, NUP214, PBX3, FTL, ABHD17C,
EMP2, CRIM1, HNF1A, AHCYL1, EIF2B3, NCAPD2, CA12, SMCHD1, TRAF3, MCM8, LDLRAD3, COG4, VDAC2, INPP4B, CREB1, MAP1B, BTN3A3, PKP4, PTGES2, RAD18, PRKRIP1, NRIP1, PARK7, ITFG2, GPC1,
STX8, SLC35D4, BASP1, ACTN4, FA2H, FBXO21, CLTC, NCAPG2, TTC27, MYO19, ZBTB35, RALY, ADGRG6, SMURF2, IGFBP3, TUBB, PFN1, TGFBR2, PRKCA, RPL27A, LIN52, HSP90B1, RSL1D1, KATNBL1, ZMPSTE24,
SEMA3A, SMAD2, AP1S3, SLC35F3, MYO1E, EHMT1, DCAF7, ELOVL6, PHC3, CAVIN1, MPG, CNOT4, RBM20, CCT3, DOCK10, ADNP, SLC12A2, TNS3, SND1, RASAL2, MDN1, ASH1L, ZEB1, COL4A6, MAP4K3
